Organism: Homo sapiens
Source: Enrichr library Sciplex Drug Perturbation Signatures 2025
Set type: genes differentially expressed after treatment with a drug or compound
Resource: https://jaspar.elixir.no/

Up-regulated or higher (498):
ABHD18, ACACA, ACBD6, ACIN1, ACOT7, ACTL6A, ACTR2, ADAMTS9, AFDN, AKAP9, ANAPC7, ANK3, ANO6, ANXA2, AOPEP, AP4E1, ARF4, ARFGEF2, ARL3, ARPP19, ARRB1, ASAP2, ATG2B, ATG5, ATP1B1,
ATP2B1, ATP5F1D, ATP5MJ, ATP6V0D1, ATP6V1F, ATP8A2, ATRX, B4GALT1, BARD1, BASP1, BCAS4, BLTP1, BMP5, BMPR1A, BMPR2, BRAF, BRD3, BRIP1, BSPRY, C2CD3, CA2, CACNG4, CALCR, CALM1, CALM2,
CAMTA1, CAND1, CAPN8, CASK, CASP8AP2, CCDC186, CCND1, CCSER1, CCT6A, CD24, CDK12, CDK13, CDR2, CDV3, CEMIP2, CENPB, CEP192, CEP350, CES2, CFAP161, CHD9, CHPT1, CLASP2, CLEC16A, CLIC4,
CLTC, CLU, CMC2, COA1, COBL, COQ10B, COX7C, COX8A, CPT1A, CRABP2, CRCP, CSNK1G3, CSTF1, CTNND2, CUL3, CUX1, CWF19L1, CXXC5, DAXX, DCAF10, DCAF6, DCDC2, DDAH1, DHTKD1, DHX32,
DHX37, DIAPH1, DLG5, DNAJB6, DNAJC13, DNMBP, DOCK1, DOP1B, DPP9, DST, DSTN, DTYMK, EEF1A2, EGR3, EIF1, EIF2S1, EIF2S3, EIF3B, EIF3H, EIF3M, ELF3, EP300, EPB41L5, EPHX1, EPN2,
ERLEC1, ERRFI1, ESR1, ESYT2, ETF1, EXOSC6, FAF2, FAM120A, FANCI, FDPS, FGD4, FGF13, FHIP1A, FHIP2A, FMN1, FNDC10, FOCAD, FOXA1, FOXJ3, FOXK2, GALNS, GALNT6, GAPVD1, GBE1, GGA2,
GIGYF1, GINS2, GLCCI1, GMNN, GMPS, GNAS, GNGT1, GNPNAT1, GOLGA3, GOLGB1, GPATCH2, GPC6, GPD1L, GPRC5A, GREB1, GREB1L, GRHL2, GSPT1, GSTM3, H2AC6, H2BC15, H2BC8, H3C4, H4C3, HDAC7,
HDLBP, HERC4, HIF1A, HIP1, HMGA1, HNRNPA0, HNRNPC, HNRNPUL1, HOOK2, HP1BP3, HS6ST3, HSP90AA1, HSPB1, HUWE1, IARS1, IBTK, IGSF1, IL13RA1, ILF3, INO80, IREB2, IRS2, ITCH, ITSN2, JAK1,
JTB, KCNN4, KDM3A, KHDC4, KIAA0232, KIF2A, KIF5B, KLHL42, KMT5B, KNL1, KPNA6, KPNB1, KRT18, KRT8, KTN1, LAD1, LAMP2, LAPTM4A, LATS2, LGALS3, LIMK2, LIMS1, LLGL2, LNPK, LOC112694756,
LONRF2, LRRC58, LRRFIP1, MACROD2, MAF1, MALRD1, MAP2K5, MAP3K7, MARCHF5, MAST4, MAZ, MBTD1, MBTPS1, MCM6, MCM7, MECOM, MED13L, MED25, MGLL, MLPH, MORF4L2, MPHOSPH9, MPP2, MRPL30, MRPL9,
MRPS18B, MRPS34, MSH3, MSI2, MSL2, MTMR12, MUC16, MXD4, MYBL1, MYH9, MYO5C, N4BP1, N4BP3, NCKAP1, NECAB1, NEDD9, NEK7, NFATC2, NFATC2IP, NGLY1, NHS, NR2F2, NR3C1, NRG3, NRIP1,
NT5DC3, NUCKS1, OGDH, OSBPL9, PACS1, PAPSS2, PARD6B, PAWR, PCNX1, PCNX2, PCYOX1, PCYT1A, PDE4D, PDLIM7, PDS5B, PDZD8, PEAK1, PGR, PHACTR2, PHIP, PIGX, PIK3C2A, PKM, PLEKHA7, PLS1,
PLXDC2, PLXND1, PODXL, POGZ, PPDPF, PPIL4, PPM1D, PPP2R5E, PPP3CA, PRDX1, PREX1, PRIM2, PRKCH, PRLR, PSD3, PSEN1, PSMB1, PSMD6, PSME4, PTMA, PTPN21, PTPRE, PUM3, PXDN, QKI,
QPCTL, RAB14, RAB3GAP1, RAD23B, RAD51C, RAD9A, RALGAPA1, RALGAPA2, RAP2C, RAPGEF2, RARG, RARS1, RB1, RBCK1, RBL1, RBM15, RBM33, RBM47, RBM6, RC3H1, RERE, REV1, RGS17, RGS6, RHOBTB3,
RHPN2, RNF10, RNF150, RNF38, RNFT1, ROCK2, RPS16, RPS21, RPS23, RPS6KB1, RTN3, S100A10, S100A11, SCAP, SCARB1, SDK1, SECISBP2L, SEMA3C, SERBP1, SETD5, SHISA9, SIVA1, SKAP2, SLC24A3, SLC25A1,
SLC25A24, SLC25A25, SLC25A43, SLC25A5, SLC35D1, SLC35E1, SLC35E2B, SLC37A1, SLC39A1, SLC7A2, SLTM, SMC4, SMIM14, SMYD3, SNX2, SNX29, SNX5, SPATS2, SPOP, SPTSSB, SRP14, SRPK2, SRRM2, SRSF4, SS18L1,
SSH1, SSH2, STAM2, STARD13, STAT3, STC1, STC2, STK10, STK38, STRN3, STX12, STX16, SULF2, SULT2B1, SYNE2, TAF15, TAF4, TASOR2, TBC1D9B, TBL1X, TDRD3, TET2, TFAP2C, THRB, THSD4,
TKT, TMED4, TMEM120B, TMEM150C, TMEM178B, TMEM245, TMEM260, TMEM59, TMEM64, TNFRSF11B, TOP6BL, TOPBP1, TP53, TPM1, TPM4, TRAM1, TRAP1, TRIB3, TRIM37, TRMT112, TSC22D2, TSGA10, TSPAN12, TTBK2, TUBA1B,
TUBD1, TUSC3, TXLNG, TXNIP, U2SURP, UACA, UBAP2, UBE2I, UBE2Z, UBE4B, UBL4A, UGCG, UGDH, UQCC1, USP15, USP8, VGLL4, VMP1, VPS13A, VPS13C, VPS36, VPS45, WAC, WASF2, WDFY3,
WDR1, WDR45B, WDR59, WWOX, WWP2, XPO1, YY1, YY1AP1, ZBTB1, ZBTB7A, ZC3H13, ZDHHC20, ZDHHC24, ZFC3H1, ZFP36L1, ZHX2, ZMAT3, ZNF217, ZNF75D, ZNF91, ZRANB1, ZSWIM6, ZXDC

Down-regulated or lower (500):
SLC25A2, DDX39B, ACSL3, PPP6R2, DHDDS, LPIN2, PIEZO1, RAPGEF1, RPS29, SIPA1L1, TRIM56, TUBB, DNAJC1, SKA2, RPS10, TRAPPC12, GRN, NEBL, PLEC, LRP1B, PDE8A, NPRL3, PSMD1, MPP7, DTNA,
FAM168A, ELOF1, GTF2F2, MBOAT7, MTSS1, KNOP1, CINP, BMP7, PMEPA1, PPT1, SNX3, AGAP1, NFE2L2, RPS5, PKIB, RPS12, PDIA6, MEIS2, LGR4, PBX1, RNGTT, TANK, CD9, WDPCP, ZZZ3,
MLLT3, STK24, KMT2E, ADNP, JARID2, NFIB, RAB7A, TPT1, TMBIM6, GSTK1, CCDC170, SEC61A1, FAM193A, MAPK1IP1L, RPL36A, FZD6, TET3, TLN2, SRGAP2, EPS15L1, LGALS3BP, GMDS, HECTD4, RNF149, ALG13,
CLDN7, PPP2R2D, RUNX1, DENND1A, MIER1, UBE2G1, NAA25, VDAC1, PDE7A, TPD52L1, TBCD, COG5, GOLGA4, TAF7, N4BP2L2, DPY30, TIAM1, DPM1, DIP2B, IFITM3, PSPC1, TCF7L2, CDH18, AKAP13, GTF3C4,
ANKRD28, ACAP2, MYADM, CLDN3, NUFIP2, NOL11, RNF130, SCD, SMARCC1, ASCC3, APPBP2, SYNJ2BP, ORMDL2, DNAJC2, BCL2, SLCO3A1, CHLSN, TM7SF2, CCNI, CHD7, CHD1L, SERPINH1, UBE2E2, ENO1, PPP2R3A,
ITGB1, BPTF, NPM1, TEAD1, RPS14, NCOA3, RNASE3, ENOX2, SVIL, DNAJC5, LRIG1, KMT2C, ZFAND6, IVD, REL, ABTB2, RPLP0, PPP2R3C, NCOA2, SEC24D, ZMYND8, DHX34, LPCAT1, MACF1, CAMKMT,
SPG11, UBE2H, VTI1A, TRIO, PBX3, ARSG, WDR83OS, ITFG1, TGFB2, PAAF1, UBR5, MAP4K3, TMOD3, NF1, LMX1B, LDLRAD4, HLA-E, GLYR1, RPL30, RARA, TRIM28, RPL11, FNDC3B, RPL18, BRK1,
RPL4, WDR44, PRR11, MYO1B, COX6A1, KDM2B, ENSA, TNK2, ZMYM2, HMCN1, FOXP1, EMC10, EMP2, EIF4G3, ITGB4, TGFB1, RPS11, CYFIP1, ZNF516, CKAP4, CDC42SE2, RTN4, INSR, NDUFAB1, MAGI3,
TMPO, AP2S1, RUFY1, UBA1, RPLP2, ICA1, ANAPC11, ARPC2, PCBP2, UBXN7, CANX, PIK3R1, VCP, RPL12, BRD4, PTPRK, NOTCH2, SUPT3H, ASH1L, PHB1, SIDT1, IRF3, ELP2, MTCL2, ELK4,
CUEDC1, RPL5, CCNB1IP1, LRBA, RPN1, MYO1D, WWC1, BIRC6, CA8, UBE2D3, HDGFL3, KIF13A, RPL37, EIF4E, ANP32B, KDM2A, ATAD2, PTBP2, NIPBL, ESYT1, CD81, KDM3B, ERBB4, MFSD11, RPS17,
RPL37A, UBE2E1, USP32, RTN4RL1, SIN3A, VPS13B, RAB6A, CCDC88C, RCOR1, RMND1, GRB2, TUT7, MAP7, PRRC2B, AUTS2, ADIPOR2, KAZN, MKI67, ANKIB1, UPF2, OSBPL10, SUCLG2, SYTL2, TMEM43, DTNBP1,
OSBPL8, ZNF518A, SLC38A1, SLC16A6, TMEM179B, FBXL18, TAPBP, INSIG1, CTSD, FUT8, BOD1L1, MRPS27, IFI27, NPEPPS, NPNT, PLCB1, ASPM, ARID4B, RNASE12, FNBP1, RPL7A, GFRA1, CMTM4, HEATR1, AVL9,
INTS2, ATXN7L1, RSF1, CD164, EVL, CSE1L, VPS72, FLNB, NOTCH3, FZR1, SETDB1, NECTIN2, GNA14, CHD6, ACTG1, NUDCD3, GINM1, CYB561, CELSR2, PLOD2, NFAT5, RPS9, IFI6, TRPS1, ARL8B,
TFDP2, XRCC5, RPL6, RPS25, EHMT1, HCFC1, RPL28, EPCAM, RPS19, CPNE3, HSP90B1, BCL7A, XRCC4, TP53BP1, ZNRF3, TRIM25, SSR4, PRDM2, TUG1, CFAP44, RPL18A, NSMCE2, PKN2, CA12, SYNJ2,
IGF1R, ABL1, SLC39A11, UBE2K, SENP7, PARP14, EFNA5, DENND1B, ATE1, RACK1, LSM14A, HEATR6, LARGE1, DSPP, KPNA1, CMTM8, RPS24, ISG15, RAD51B, RPL23A, PRKD1, ECHS1, GRINA, SEPTIN6, SMG6,
NUMB, L2HGDH, KIAA1217, MAP3K9, FBXO11, HEXA, SEPTIN9, RNASE1, ATRNL1, VDAC2, RNF115, RPS3, RPLP1, AGR2, CDKAL1, NPLOC4, COX6C, ADAMTS19, FOXO3, FRYL, LNPEP, CHD3, PRKDC, CENPP, EPHA4,
ERBB3, REV3L, ARID5B, CWC27, ATG7, KCNJ3, JMJD1C, MYO16, PRKAR2A, ARHGEF11, RAB31, GCN1, GABPB2, AK1, SMARCC2, RPS27, KYNU, MDH2, CHCHD3, OLA1, AREG, STAG2, RPL29, CTNNB1, HNRNPM,
DSG2, GATAD2A, PARD3, CDT1, ZNF652, DDX6, TFF1, SH3BGRL, TANC2, XBP1, EEA1, ADAR, EEF2, BTBD9, CA4, CPSF6, ANKRD6, SNX4, RBFOX2, VPS51, ANKRD50, OGA, LUZP1, CALR, STAT1,
PIK3CA, SKP1, GPATCH8, USP25, KLHL25, DNAAF9, STRBP, MSH2, ZNFX1, ATP9A, CARMIL1, SMARCA4, ANKRD11, RPL35, TRA2A, RPL15, PIP4K2A, DFFA, PRKCSH, SAMD12, P4HB, DIP2A, SND1, SYNGR2, EIF2AK2,
LPP, HDAC2, SAP130, NPAS3, MAP4, THADA, BCAS3, SOAT1, RPS2, BAZ1B, SSR3, TBC1D9, ORC5, ESRP1, GEMIN5, DCAF7, RANBP17, KAT6B, RPS6, PABPC1, FCHSD2, PRKCI, HDAC8, APBB2, SCAI

Gene list: MCF7 PJ34 10NM 24H
